# SELENOK

Organism: Homo sapiens
Source: CM4AI KOLF21J CRISPRi Gene Perturbation Atlas, Harmonizome

Up-regulated genes (240):
AAGAB, ABCA4, ABCC9, ABCG4, ABLIM2, ACAN, ACD, ACSL3, ADAM29, ADRA1A, ADTRP, AGAP4, AIFM3, ALAS2, ALB, ALPK2, AMELX, ANXA10, APBB1IP, APOBEC3H, ARHGDIB, ARRDC5, ASAH2, AXDND1, BCL7A,
BLTP3B, BMP5, BRICD5, BSX, C11orf16, C1QTNF6, C2CD4A, C9, CACNG3, CARNS1, CCL25, CCN6, CCSER2, CD300A, CDK11A, CDK20, CFAP299, CFAP45, CHAD, CIMAP2, CIMIP4, CIROZ, CLEC14A, CLEC18A, COMMD9,
COXFA4L2, CRY1, CSF1R, CSTA, CTF1, CX3CL1, CXorf65, CYP27B1, DPEP2, DRC5, DRC7, EFHB, EFNB3, ELAVL4, ELF5, ELFN2, ENTREP1, EPHA10, EPHA5, ERICH6B, ERVV-1, ETV7, FAABTP, FAM120AOS, FAM3D,
FAM86B1, FBXO45, FGF1, FGFR1OP2, FGR, FOXA2, FOXD2, FOXG1, FUT3, G6PC1, GARIN5B, GCOM1, GFOD2, GFY, GIMAP6, GLOD5, GPC1, GPR12, GPR21, GRIN3B, H2BK1, HAS1, HDHD3, HLA-DMB, HSD3B1,
HSD3B2, IDUA, IFITM5, ISLR2, ITGB7, KAT7, KCNK9, KCNT1, KCTD14, KIAA1755, KLF2, KLF4, KLHL6, KLRK1, KRT13, L1CAM, LMNTD1, LOC122526780, LOC122539214, LOXL4, LRMDA, LRRC14B, LRRC53, LRRIQ4, LRTM3,
LY6G6C, LY6K, MAGEB1, MB, MEIOSIN, MKLN1, MS4A13, MSMP, MYEOV, MYF6, MYO16, NAT2, NAV2, NLGN2, NTRK2, OLAH, OLFM3, OOSP3, OR13A1, OR1A1, OR2AT4, OR2J3, OR52E5, OTP, OVOL1,
OVOL3, P2RX3, P2RY2, PC, PCDH20, PCDHGB4, PDE6A, PDILT, PHF24, PIPOX, PLVAP, PNMA5, POLG2, POLR1B, POTEF, PRG2, PRR27, PRSS37, PSMA4, RAD51AP2, RAP2B, RASL10A, RBPMS, RD3, RERGL,
RFPL3, RGPD1, RGSL1, RNASE1, RNF168, RNF222, RRAD, SCGB3A1, SCRT1, SDS, SEL1L2, SFTPB, SLC39A2, SLC5A11, SLMAP, SNTG1, SOD1, SPATA22, SPDYE9, SPOUT1, SPTBN5, ST6GALNAC2, STOML1, STRC, TAF9,
TAF9B, TBC1D3L, TBXA2R, TCEA3, TEKT2, TEKTL1, TFPI2, TMEM276, TMEM71, TMEM86A, TOMM20L, TPPP3, TPTE, TRIM23, TRIM50, TRPM5, TSLIG3A, TSPAN19, TTLL10, UBA7, UCN2, UGT1A1, ULK2, USP25, USP26,
UTS2B, VSIG2, VTCN1, VTN, WFDC1, WNT16, XCL1, XPNPEP2, YIPF7, YY2, ZBTB35, ZNF180, ZNF467, ZNF556, ZNF787
